# BIX-01338

Organism: Homo sapiens
Source: Enrichr library LINCS L1000 Chem Pert Consensus Sigs
Set type: genes differentially expressed after treatment with a drug or compound
Resource: https://maayanlab.cloud/sigcom-lincs/#/Download

Up-regulated or higher (243):
ABCC5, ACAT1, ADIRF, AEBP1, AGTR1, AHNAK2, AKAP12, AKR1B1, AKR7A2, AKR7A3, ALCAM, ALDH1A1, ALDH3A2, ALDH4A1, ALOX15B, AMIGO2, ANOS1, ANPEP, ANXA3, AOC1, AOX1, ARG1, ARMCX1, ASPA, ATP8B1,
AXL, AZU1, BACH2, BANK1, BASP1, BAZ1A, BEX1, BNC2, BTK, C1QB, C2CD5, CAPN3, CASP2, CCN2, CCNA1, CD19, CD38, CD72, CDC20, CDC25B, CDC42EP3, CEACAM5, CHGB, CHRDL1, CHST2,
CLGN, CLINT1, CLU, COL14A1, COL4A6, CORO1A, CPA3, CREB1, CST7, CTNND1, CTSG, CXCL1, CXCL12, CXCL13, CYB5R2, CYP2A6, CYP4B1, DCN, DDX39A, DEFB1, DLC1, DPEP1, DPYD, EAF2, ECHDC3,
EIF1AY, EIF5, EIF5A, ELANE, ELF5, ELOVL1, ENPP4, ERLIN2, EXT1, FABP5, FAM171A1, FAM3C, FBN1, FBXL12, FBXW12, FCGBP, FCN3, FERMT1, FMO1, FOS, FST, FSTL1, G3BP1, GALC, GALNT1,
GALNT14, GALNT3, GALNT6, GAS1, GAS6, GCH1, GOLGA8H, GPX3, GREM1, GSPT2, HACL2, HBB, HBD, HBEGF, HERC5, HLA-DPA1, HLA-DPB1, HNRNPM, HPGD, HSD17B2, IFRD2, IGLL1, IL13RA2, IL33, IMPDH2,
INHBA, ISL1, KDM5D, KLF5, LAIR1, LGALS3BP, LIPG, LTF, LXN, LY86, MAGED1, MALL, MAP2K3, MCOLN1, MKKS, MME, MPO, MS4A1, MSMB, MT1E, MT1G, MT1H, MT1HL1, MT1X, MT2A,
MZB1, NANOG, NAV3, NEFH, NID2, NKG7, NSDHL, OAT, OGFRL1, OGN, OLFM4, P2RX5, PAN2, PAX5, PBX1, PCNA, PDZD8, PENK, PLAC8, PLAGL1, PLAT, PLPP3, PLTP, POU2AF1, PRDX4,
PRELP, PRG2, PROM1, PRPS2, PRSS3, PRTN3, PSTPIP2, PTGER2, PTGER4, PTHLH, PTPRN2, PTX3, PXDN, PYGB, RAB11FIP2, RDH14, RFTN1, RFX5, RGS4, RNASE2, RPL36, RPS4Y1, RRBP1, SCAND1, SDC1,
SERPINB2, SERPINB9, SESN1, SFRP1, SLC14A1, SLC25A6, SLC26A2, SLC35A3, SLC47A1, SMURF2, SNAPC1, SNX7, SOCS2, SPART, SPRY2, SRPX, STK10, SUPV3L1, SUV39H1, SYT1, TAGLN, TARP, TBL1X, TCN1, TES,
THBS1, TIMM9, TMEM158, TMEM176B, TMX4, TSPAN13, TSPAN14, TSPAN8, VCAM1, VPREB3, WDR43, XPNPEP1, ZNF160, ZNF185, ZNF264, ZNF329, ZNF652, ZNF721

Down-regulated or lower (248):
A2M, ABAT, ABCC3, ACLY, ACTA1, ACTN2, ADCY1, ADGRE5, AGT, AHNAK, ALDOA, AMDHD2, APOA2, APOB, AQP3, AQP4, ARF3, ARID1A, ARPP19, ATF3, ATN1, ATP6V1A, ATP6V1E1, ATP6V1F, BEX3,
BID, C1RL, CA2, CA8, CADM1, CALM3, CALR, CAP2, CAPN2, CAPNS1, CASK, CCL20, CCNB1, CD14, CD44, CD99, CDKN1A, CHI3L1, CHI3L2, CHN1, CHRNA1, CKB, CLIP3, CLNS1A, COL15A1,
COL4A2, COL5A2, CRIP1, CRIP2, CRKL, CS, CSF1R, CST3, CST6, CTSH, CTSZ, CYCS, CYFIP1, DAB2, DHDDS, DMXL2, DNAJA1, DNAJB1, DSP, DSTN, DUSP3, EEF1A2, EGLN3, EIF2AK1, ELP1,
EMP1, EMP3, ENAH, ENO2, EPHA4, ERMP1, F5, FABP7, FLOT1, GABARAPL1, GBP2, GDE1, GFAP, GLRX, GLUL, GNAS, GOLM1, GP1BB, GPR183, GRB7, GRIA2, GSN, GSTT1, HK2, HLA-DQA1,
HMOX1, HOXB6, HOXB7, HSPA1A, HSPA4L, HSPB3, HSPB8, IARS2, IBSP, ICAM1, ID2, IDS, IFIT1, IGF2BP3, IGFBP5, IL13RA1, IL17RB, IL27RA, IL32, IQCK, ISG15, ITM2C, ITPKA, KDELR1, KIF14,
KIF1C, KIF20A, LDHA, LEF1, LGALS1, LIMCH1, LRP4, MAOB, MAP2K6, MAPK1, MAPKAPK2, MAZ, MED15, MET, MKNK1, MLF2, MLLT11, MLLT3, MMP13, MOCOS, MPPED2, MTA1, MX1, MYO6, NCAN,
NCKAP1, NEDD8, NEDD9, NIT1, NOTCH3, NPTX1, NQO2, NRCAM, NRN1, OLA1, ORM1, OS9, PAK1, PAM, PBXIP1, PDE4DIP, PEA15, PEG10, PEX19, PGAM1, PGF, PGGHG, PIP4K2B, PITX1, PKM,
PLA2G2A, PLOD1, PLOD2, PPT1, PRAME, PRKRA, PSMA1, PSMB5, PTMS, PTP4A3, R3HDM4, RAB13, RAB25, RAB31, RAI14, RDX, REEP1, RGCC, RHOB, RTN2, S100A10, SATB2, SCD, SCGB1D2, SCGB2A1,
SCGB2A2, SCRG1, SDC2, SERINC1, SERPINF1, SFXN3, SGK1, SH3BGRL3, SHTN1, SIRT3, SLC12A8, SLC2A3, SMYD2, SNAPC3, SNX10, SNX3, SORBS2, SPRED2, SSBP2, SYBU, SYCP2, TAGLN2, TCAF1, TENT5A, TGFB1,
TGFBI, TIMM22, TNNC1, TNNT1, TPM4, TRAPPC3, TRPM4, TSC22D1, TUBB2A, TUBB2B, UBE2E3, UFC1, UFD1, UTP14A, VAPB, VPS45, WNK1, YWHAE, ZFHX3, ZIC1, ZNF277, ZNF281, ZNF395
